Organism: Homo sapiens
Source: Enrichr library LINCS L1000 Chem Pert
Set type: genes differentially expressed after treatment with a drug or compound
Resource: https://clue.io/

Up-regulated or higher (102):
AHNAK, ANXA5, ANXA6, ARHGEF2, ATF4, ATP2B1, BEX1, C1orf54, C6orf62, CCDC92, CCNG2, CD163, CDK17, CIRBP, CLGN, COL1A1, COL1A2, COL3A1, COL4A1, COL4A2, COL5A1, CTDSP2, CXCL12, DDAH2, DDB2,
DDX60, DNAJB2, DUSP10, ELMO1, FN1, FOSB, FOXO4, GAA, GLIPR1, GRB10, GSN, H1-0, HDAC6, HMG20B, HMOX1, HSD17B11, HTATIP2, IDS, IFI6, IFIH1, ITPR2, JUND, KDM4B, KLF6, KLF9,
KYNU, LAMP1, LMNA, LMO2, LOC399491, LOX, LXN, LY75, MAGED2, MAP1B, MIR22HG, NCAM1, NEAT1, NFE2L1, NIBAN1, NNMT, NPIPA1, NPTX2, PCNX2, PDGFC, PKD1P1, PLXND1, PNMA1, PTX3, RETREG2,
RGS13, SEC14L1, SFXN3, SLC17A5, SLC1A4, SLC2A10, SLC30A1, SLC7A11, SQSTM1, STK38L, STX1A, SYT11, TAOK3, TFPI, TPM1, TPP1, TRPS1, TSC22D1, TSC22D3, TUBA1A, TXNIP, UPF3A, USP6NL, VAT1, VCL,
WDTC1, XIST

Down-regulated or lower (109):
APOC1, RARRES2, TFRC, SNRPB, SCARB1, TACC2, EFEMP1, HSPD1, C7, NME1, TCTN1, PCLAF, PCNA, TMEM123, HELLS, FERMT1, CXCL1, GEM, DNAJA1, C1QBP, SGK1, FABP7, GPD1L, RFC2, CSE1L,
LAPTM4B, HSPH1, TCL1A, DLK1, POLE3, MEIS2, CDC42, AQP3, ANOS1, IFRD2, SERHL2, RRM2, FEN1, PNP, SFRP1, PDGFRA, RGS5, VSNL1, SPAG6, CD320, MYCBP, MCM5, TRIM2, RPS6KA1, TPD52L1,
GINS1, MRPL12, AKAP1, IGHM, GINS2, S100A9, PSMG1, NXN, PGM1, HDDC2, MRTO4, PTPRZ1, FGFBP1, NOP56, DUSP2, SNRPA1, TSPAN8, CTSH, CX3CR1, EZH2, RGS2, RIN2, IL33R, ATP1B1, ENPP2,
MCM4, SRM, DTL, ABCE1, NFIB, MCM6, AKR1C2, RANBP1, LIMCH1, GRWD1, EIF4A1, KAZN, ALDH1A1, CAV2, SCRG1, POLE2, IGL, SPON1, AEBP1, YME1L1, PTGDS, PDE4B, CALR, ITM2A, TYMS,
LTF, NOLC1, PCCB, DDX3Y, HPRT1, LRRN3, MCAM, TRIP13, RGS4

Gene list: LJP008 HCC515 24H-GSK-1059615-10
